# CPC017 MCF7 6H-cycloheximide-n-ethylethanoate-10.0

Organism: Homo sapiens
Source: Enrichr library LINCS L1000 Chem Pert
Set type: genes differentially expressed after treatment with a drug or compound
Resource: https://clue.io/

Up-regulated or higher (12):
ASGR2 AURKA BNC2 BRCA2 CAPZA2 CDKN1A DUSP7 GFUS GMFB H2BC8 IFT81 TCP10L3

Down-regulated or lower (14):
- ILK (integrin linked kinase)
- FGA (fibrinogen alpha chain)
- GJB5 (gap junction protein beta 5)
- CDC23 (cell division cycle 23)
- BMP8A (bone morphogenetic protein 8a)
- IGFBP1 (insulin like growth factor binding protein 1)
- TEX10 (testis expressed 10)
- SGF29 (SAGA complex associated factor 29)
- DDX19A (DEAD-box helicase 19A)
- HOXB8 (homeobox B8)
- BIN3 (bridging integrator 3)
- ELK1 (ETS transcription factor ELK1)
- HDC (histidine decarboxylase)
- ASS1 (argininosuccinate synthase 1)
